Gene list: Chlorhexidine (diacetate)_NCI-H460
Species: Homo sapiens
Database: Harmonizome dataset Tahoe Therapeutics Tahoe 100M Perturbation Atlas
Description: Chlorhexidine (diacetate) perturbation in NCI-H460 cell line (Tahoe Therapeutics)
Set type: drug perturbation
Association: gene-drug perturbation associations by differential expression of gene following drug perturbation
Measurement: gene expression by RNA-seq

Increased expression (100):
EFNA5, FN1, NAMPT, MCL1, TRIO, LIMCH1, ESYT2, DST, FNDC3B, PDE10A, HNRNPA1, AGAP1, PTPN12, GBE1, GRAMD1B, COL5A2, MGAT5, COL4A6, GPRC5A, CRIM1, PCBP2, FAM13A, FLNB, SPOCK1, RPS12,
DNER, KMT2C, ERO1A, ZC3HAV1, EPB41L3, RASSF8, PYGL, SLC2A3, CDH13, NDRG1, IGFBP3, NBAS, MAP4K4, PTPRM, DOCK4, LAMC1, PTK2, HNRNPU, TBXT, SLC39A8, MTR, PRELID2, KMT2E, KDM6A, TNFAIP3,
SFPQ, TGFBI, SERPINB2, ZNF292, PAG1, RERE, B2M, STC2, ARRDC3, TPM3, CTBP2, UBA6, AUTS2, HSP90AB1, SPAG9, NUP58, DGKD, SAMD4A, HIVEP2, NALF1, PABPC1, P4HA1, FMNL2, SERPINE2, DPY19L1,
DOCK5, SPTBN1, RPS3, PTPRJ, RAB3B, CDH11, NCOR2, EEF1A1, ANKRD11, TENT5A, CTSL, DPP10, HLA-A, GPC6, HELZ, CEP170, RPL3, MSN, GLIS3, SLC2A13, DENND1A, PTEN, USP34, OGA, MAFK

Decreased expression (100):
- CD55 (CD55 molecule (Cromer blood group))
- HSPA5 (heat shock protein family A (Hsp70) member 5)
- GAPDH (glyceraldehyde-3-phosphate dehydrogenase)
- CYP1B1 (cytochrome P450 family 1 subfamily B member 1)
- CXCL8 (C-X-C motif chemokine ligand 8)
- TFPI2 (tissue factor pathway inhibitor 2)
- VCL (vinculin)
- BZW1 (basic leucine zipper and W2 domains 1)
- SCD (stearoyl-CoA desaturase)
- HSP90B1 (heat shock protein 90 beta family member 1)
- SLC7A11 (solute carrier family 7 member 11)
- NCOA7 (nuclear receptor coactivator 7)
- HSPD1 (heat shock protein family D (Hsp60) member 1)
- EIF1 (eukaryotic translation initiation factor 1)
- PDLIM5 (PDZ and LIM domain 5)
- RPS24 (ribosomal protein S24)
- FTL (ferritin light chain)
- KYNU (kynureninase)
- PSD3 (pleckstrin and Sec7 domain containing 3)
- SMYD3 (SET and MYND domain containing 3)
- SH3KBP1 (SH3 domain containing kinase binding protein 1)
- ACTG1 (actin gamma 1)
- VIM (vimentin)
- RGS2 (regulator of G protein signaling 2)
- PDE4D (phosphodiesterase 4D)
- RPLP1 (ribosomal protein lateral stalk subunit P1)
- PLEKHA5 (pleckstrin homology domain containing A5)
- FTH1 (ferritin heavy chain 1)
- GNAS (GNAS complex locus)
- MAP1B (microtubule associated protein 1B)
- RPS6 (ribosomal protein S6)
- CANX (calnexin)
- HDLBP (high density lipoprotein binding protein)
- IARS1 (isoleucyl-tRNA synthetase 1)
- NFE2L2 (NFE2 like bZIP transcription factor 2)
- MT2A (metallothionein 2A)
- PLCB1 (phospholipase C beta 1)
- TM4SF1 (transmembrane 4 L six family member 1)
- AKR1C1 (aldo-keto reductase family 1 member C1)
- RRBP1 (ribosome binding protein 1)
- DYNC1H1 (dynein cytoplasmic 1 heavy chain 1)
- NIBAN1 (niban apoptosis regulator 1)
- TXNRD1 (thioredoxin reductase 1)
- LMAN1 (lectin, mannose binding 1)
- AHNAK (AHNAK nucleoprotein)
- EPHA4 (EPH receptor A4)
- ARF1 (ARF GTPase 1)
- RPLP0 (ribosomal protein lateral stalk subunit P0)
- SLC7A2 (solute carrier family 7 member 2)
- LSAMP (limbic system associated membrane protein)
- PM20D1 (peptidase M20 domain containing 1)
- IER3 (immediate early response 3)
- PNRC1 (proline rich nuclear receptor coactivator 1)
- PRKN (parkin RBR E3 ubiquitin protein ligase)
- PITPNC1 (phosphatidylinositol transfer protein cytoplasmic 1)
- TKT (transketolase)
- ATAD1 (ATPase family AAA domain containing 1)
- LOC112694756 (uncharaterized LOC112694756)
- VDAC1 (voltage dependent anion channel 1)
- AGTPBP1 (ATP/GTP binding carboxypeptidase 1)
- SLC38A2 (solute carrier family 38 member 2)
- PHLDB2 (pleckstrin homology like domain family B member 2)
- S100A6 (S100 calcium binding protein A6)
- RPL4 (ribosomal protein L4)
- CHML (CHM like Rab escort protein)
- GARS1 (glycyl-tRNA synthetase 1)
- OSMR (oncostatin M receptor)
- CCT4 (chaperonin containing TCP1 subunit 4)
- BTG1 (BTG anti-proliferation factor 1)
- SOX4 (SRY-box transcription factor 4)
- INHBA (inhibin subunit beta A)
- ZNF804A (zinc finger protein 804A)
- NFX1 (nuclear transcription factor, X-box binding 1)
- TMSB4X (thymosin beta 4 X-linked)
- GFPT1 (glutamine--fructose-6-phosphate transaminase 1)
- UGDH (UDP-glucose 6-dehydrogenase)
- MAP7 (microtubule associated protein 7)
- RPL14 (ribosomal protein L14)
- LARS1 (leucyl-tRNA synthetase 1)
- RHOB (ras homolog family member B)
- NTN4 (netrin 4)
- DNAH14 (dynein axonemal heavy chain 14)
- TPT1 (tumor protein, translationally-controlled 1)
- RAB31 (RAB31, member RAS oncogene family)
- GLCCI1 (glucocorticoid induced 1)
- RPL34 (ribosomal protein L34)
- TBCA (tubulin folding cofactor A)
- PAPPA2 (pappalysin 2)
- STEAP1B (STEAP family member 1B)
- RPS5 (ribosomal protein S5)
- SQSTM1 (sequestosome 1)
- QPCT (glutaminyl-peptide cyclotransferase)
- FOXK1 (forkhead box K1)
- STC1 (stanniocalcin 1)
- EGR1 (early growth response 1)
- TMEM263 (transmembrane protein 263)
- ATF4 (activating transcription factor 4)
- DDX5 (DEAD-box helicase 5)
- ARPC5 (actin related protein 2/3 complex subunit 5)
- MYOF (myoferlin)
